Organism: Homo sapiens
Source: Enrichr library LINCS L1000 Chem Pert
Set type: genes differentially expressed after treatment with a drug or compound
Resource: https://clue.io/

Up-regulated or higher (42):
JCHAIN, HLA-DRA, GAB2, ADAMTS1, CD55, BPGM, PHKB, ME1, IGHD, HEY1, PRSS8, MED24, NQO1, MSX1, AAMDC, SLC7A11, IGHM, NDRG2, IGKC, PAK1, HPGD, EDNRB, IGLJ3, SELENOP, IGL,
SPTBN1, LY6E, ASMTL, SFTPB, IGKV1-5, CLNS1A, NOTCH3, SFTPA2, H1-0, SPRR2B, NTS, UBE2S, ARID5B, IGFBP2, IGKV4-1, ARID1A, TUBB2A

Down-regulated or lower (51):
- ACTG2 (actin gamma 2, smooth muscle)
- ADRB2 (adrenoceptor beta 2)
- BHLHE41 (basic helix-loop-helix family member e41)
- CAMP (cathelicidin antimicrobial peptide)
- CASP6 (caspase 6)
- CD24 (CD24 molecule)
- CHI3L1 (chitinase 3 like 1)
- CLC (Charcot-Leyden crystal galectin)
- COL11A1 (collagen type XI alpha 1 chain)
- CXCL8 (C-X-C motif chemokine ligand 8)
- DHRS2 (dehydrogenase/reductase 2)
- DKK1 (dickkopf Wnt signaling pathway inhibitor 1)
- DNAJC6 (DnaJ heat shock protein family (Hsp40) member C6)
- EVI2A (ecotropic viral integration site 2A)
- F2R (coagulation factor II thrombin receptor)
- FAS (Fas cell surface death receptor)
- FN1 (fibronectin 1)
- GGH (gamma-glutamyl hydrolase)
- GOLGA8A (golgin A8 family member A)
- IFRD2 (interferon related developmental regulator 2)
- IGF2BP3 (insulin like growth factor 2 mRNA binding protein 3)
- ITM2A (integral membrane protein 2A)
- KCNMA1 (potassium calcium-activated channel subfamily M alpha 1)
- KDM3A (lysine demethylase 3A)
- KIAA0485
- MYLK (myosin light chain kinase)
- NOSIP (nitric oxide synthase interacting protein)
- PDE10A (phosphodiesterase 10A)
- PEG10 (paternally expressed 10)
- PKIA (cAMP-dependent protein kinase inhibitor alpha)
- PPP1R3C (protein phosphatase 1 regulatory subunit 3C)
- PROM1 (prominin 1)
- PTGER4 (prostaglandin E receptor 4)
- PXDN (peroxidasin)
- RARRES1 (retinoic acid receptor responder 1)
- RBP4 (retinol binding protein 4)
- REEP1 (receptor accessory protein 1)
- RHOBTB3 (Rho related BTB domain containing 3)
- S100P (S100 calcium binding protein P)
- SCD (stearoyl-CoA desaturase)
- SERPINA1 (serpin family A member 1)
- SLC1A1 (solute carrier family 1 member 1)
- SLC38A1 (solute carrier family 38 member 1)
- SNAP25 (synaptosome associated protein 25)
- SORBS1 (sorbin and SH3 domain containing 1)
- SPOCK1 (SPARC (osteonectin), cwcv and kazal like domains proteoglycan 1)
- SUSD5 (sushi domain containing 5)
- TKTL1 (transketolase like 1)
- TMEFF1 (transmembrane protein with EGF like and two follistatin like domains 1)
- TMT1A (thiol methyltransferase 1A)
- TNFRSF11B (TNF receptor superfamily member 11b)

Set: LJP005 MCF7 3H-PLX-4720-10
